# CPC019 MCF7 24H-BRD-K89696951-10.0

Organism: Homo sapiens
Source: Enrichr library LINCS L1000 Chem Pert
Set type: genes differentially expressed after treatment with a drug or compound
Resource: https://clue.io/

Up-regulated or higher (17):
- SPICE1 (spindle and centriole associated protein 1)
- KERA (keratocan)
- PTMA (prothymosin alpha)
- DTNB (dystrobrevin beta)
- IMPG1 (interphotoreceptor matrix proteoglycan 1)
- IL16 (interleukin 16)
- PARM1 (prostate androgen-regulated mucin-like protein 1)
- TDRD3 (tudor domain containing 3)
- SRCAP (Snf2 related CREBBP activator protein)
- PIN1P1 (peptidylprolyl cis/trans isomerase, NIMA-interacting 1 pseudogene 1)
- ACTL7A (actin like 7A)
- KCTD14 (potassium channel tetramerization domain containing 14)
- AP1S1 (adaptor related protein complex 1 subunit sigma 1)
- SIGLEC8 (sialic acid binding Ig like lectin 8)
- ART3 (ADP-ribosyltransferase 3 (inactive))
- ATP6V1E1 (ATPase H+ transporting V1 subunit E1)
- ZNF862 (zinc finger protein 862)

Down-regulated or lower (29):
- ABCG1 (ATP binding cassette subfamily G member 1)
- ADCY2 (adenylate cyclase 2)
- ADM (adrenomedullin)
- ANXA2P2 (annexin A2 pseudogene 2)
- APOE (apolipoprotein E)
- BAZ2A (bromodomain adjacent to zinc finger domain 2A)
- BCLAF1 (BCL2 associated transcription factor 1)
- CASP3 (caspase 3)
- CCL18 (C-C motif chemokine ligand 18)
- CD58 (CD58 molecule)
- CDC14B (cell division cycle 14B)
- CDK19 (cyclin dependent kinase 19)
- COASY (Coenzyme A synthase)
- COG7 (component of oligomeric golgi complex 7)
- CPNE3 (copine 3)
- CXCR3 (C-X-C motif chemokine receptor 3)
- EYA2 (EYA transcriptional coactivator and phosphatase 2)
- GABRB3 (gamma-aminobutyric acid type A receptor subunit beta3)
- HMBS (hydroxymethylbilane synthase)
- HMGCR (3-hydroxy-3-methylglutaryl-CoA reductase)
- MNAT1 (MNAT1 component of CDK activating kinase)
- PGRMC1 (progesterone receptor membrane component 1)
- PLXND1 (plexin D1)
- RETREG2 (reticulophagy regulator family member 2)
- TFDP1 (transcription factor Dp-1)
- TMEM109 (transmembrane protein 109)
- TSPAN6 (tetraspanin 6)
- ZNF586 (zinc finger protein 586)
- ZNF813 (zinc finger protein 813)
